KU-C104131
Homo sapiens, Enrichr library LINCS L1000 Chem Pert Consensus Sigs

Set type: genes differentially expressed after treatment with a drug or compound
Resource: https://maayanlab.cloud/sigcom-lincs/#/Download

Up-regulated or higher (244):
ABAT, ABHD14A, ACKR3, ACSL1, ADCY1, ADIPOQ, AHSG, AK4, ALDH6A1, ALDH7A1, ALDOB, ANXA3, AOX1, APOD, APOL3, APOLD1, AQP3, ARF3, ARHGEF3, ASPN, ASRGL1, ATP2B2, ATP6V0E2, ATP9A, BAD,
BASP1, BCAM, BCL2L2, BEX1, BHMT, BMP7, C2CD5, CADM1, CAMTA1, CBX6, CCNB1IP1, CCND2, CD302, CDC42EP4, CDH6, CDK2AP1, CLTB, COL18A1, COL9A3, CPE, CPS1, CSRP1, CST3, CX3CL1, CXCL10,
CXCL11, CXCL2, CYB561, CYP1B1, DACH1, DDX60, DGLUCY, DMD, DST, DUSP4, ECM2, EGFL6, EIF1AY, EIF4G1, ENPEP, ENTPD1, ERBB2, ERBB4, EXOC7, FASN, FBP1, FHL1, FMO1, FOLR1, FOXC1,
FOXN3, GBP1, GCH1, GLDC, GNAS, GOLGA8A, GPC3, GRIA2, HERC5, HERC6, HMG20B, HMGCS2, HNMT, HOXB7, HOXC10, IFI16, IFI44, IFI44L, IFI6, IFIH1, IFIT1, IFRD2, IGFBP5, IGHMBP2, IL17RB,
IL6, IQGAP2, ISG15, ITGB4, ITM2A, ITPK1, ITPRID2, IVD, KCNJ16, KDM5D, KLF4, KLF9, KRT7, L1CAM, LASP1, LDHB, LGALS3BP, LGR5, LIMA1, LRIG1, LRP5, LRRFIP1, LRRN3, LTBP3, LZTS3,
MAGEA3, MAN1C1, MAP2K6, MATN2, MCAM, MCF2L, MECOM, MEIS1, MFAP2, MFAP5, MGP, MINDY1, MOAP1, MPPED2, MSLN, MSMB, MSX1, MTA1, MX1, MX2, NACC2, NFIC, NPDC1, NPIPA1, NR2F1,
NR2F2, NRCAM, NRN1, NUAK1, OAS1, OAS2, OAS3, OBSL1, OGDHL, P4HTM, PAH, PAQR6, PBLD, PBX1, PCGF2, PCLAF, PCP4, PCYOX1, PDE8B, PEBP1, PECR, PER3, PEX11A, PFKL, PFKP,
PLCB1, PLOD2, PLPP1, PLXDC1, PODXL, PRKCA, PRKCD, PTGER4, PTPRN2, RAB29, RBM47, REEP1, RERE, RET, RFNG, RGS5, RNF167, RPS4Y1, RPS6KA1, RTN1, SAMHD1, SCD, SCG2, SCPEP1, SECTM1,
SEMA4G, SEPHS2, SFRP1, SH3GL2, SIDT2, SLC12A8, SLC2A10, SLC37A4, SNX10, SOBP, SORBS2, SORBS3, SOX9, SPARC, SPATA20, SPATS2L, SPEN, SPOP, SPRED2, STON1, SUCLG2, SYT11, TARBP1, TCAF1, TFF1,
THBS2, TIMM9, TIMP4, TLR4, TMEM135, TMT1A, TNFSF10, TNFSF13, TRIP6, TRPM3, TSPAN8, UCP2, UGT2B28, USP18, VPS51, ZBTB16, ZFHX3, ZNF512B, ZYX

Down-regulated or lower (247):
ACP5, ACTA1, AGR2, AHNAK2, AKR1B10, AKR7A2, AKR7A3, ALAS2, ALOX5, ALOX5AP, AMIGO2, ARL4A, ARPP19, ATP2B1, AZU1, BAG3, BIK, BMI1, C1QA, C1QB, CAV1, CAV2, CCL18, CCNB1, CD1C,
CD52, CD79A, CDC20, CDCA4, CEACAM6, CEACAM7, CHAC1, CHI3L1, CHORDC1, CHPT1, CITED2, CKAP2, CKS2, CLC, CLDN10, CNIH4, COL2A1, COX6B1, COX7A1, COX7A2, CPA3, CRIP1, CST6, CSTA, CSTB,
CTNND1, CXCL13, CYB5A, CYB5R2, CYTL1, DDAH1, DEFB1, DHCR24, DHRS9, DLK1, DMBT1, DNAJB4, DYNLL1, ELANE, ELOVL1, EMC3, ENC1, ENDOD1, EZR, F13A1, F2RL1, FCGR3B, FCHO1, FCRL2, FEM1C,
FXYD3, GABARAPL2, GALNT10, GATAD2A, GCNT3, GJA1, GLS, GNLY, GOLPH3L, GULP1, GYPC, HMGB3, HMGCS1, HMOX1, HPGD, HSPA1A, HSPA2, HSPA8, HSPH1, HTATIP2, ID1, IDI1, IDS, IER5, IFT27,
IKZF1, IL1R1, IL1R2, IL7R, JUP, KAZN, KCNJ2, KCNS3, KRT1, KRT19, LBH, LCN2, LEPROTL1, LIMCH1, LPCAT1, LSM2, LYZ, MALL, MAPK1, MARCO, MB, MBOAT7, MCTS1, MDFIC, MMP7,
MOSPD1, MPC1, MPHOSPH6, MSMO1, MTERF3, MYBL1, MYBPC2, NDNF, NDUFB6, NFATC3, NKG7, NOSIP, NOTCH2, NPTX2, NTS, NVL, OAT, OAZ1, OLFM4, OLFML3, ORC4, OSER1, P3H2, PAQR3, PCSK6,
PDZK1IP1, PENK, PERP, PLEKHF2, PLK2, POLR2I, PPBP, PPP1R3C, PRTN3, PTP4A1, PTPRE, PWWP3A, PYCARD, QSOX1, RAP2B, RBM15, RBX1, RNASE1, RND3, RPA3, RSRP1, S100A12, S100A8, S100A9, S100P,
SCEL, SCGB1A1, SEC24B, SELENOW, SERPINB1, SERPINB9, SFTPA2, SFTPB, SFTPC, SHB, SKAP2, SKP1, SLC25A14, SLC25A37, SLC30A1, SLC39A8, SLPI, SNX3, SPRR3, SRGN, STK26, STK32B, STK39, SUSD4, TBCB,
TCL1B, TENT5C, TEX10, TFPI, TGIF1, TIMM17B, TLE4, TMEM165, TMEM41B, TNNC2, TPSAB1, TPSB2, TRAM1, TRAPPC2L, TRPS1, TSPAN13, TSPAN5, TST, TTN, TUBA1A, TUBB2A, TXNDC9, TXNIP, TYROBP, UBB,
UBE2A, UBE2B, UBE2S, UBL5, UFD1, UGCG, UPP1, VAMP8, VDAC1, VPS72, VRK3, WNT5A, ZBTB18, ZBTB20, ZCCHC10, ZDHHC6, ZNF124, ZNF217, ZNF264, ZNF329, ZNF544, ZNF586
